# CPC006 MDST8 6H-BRD-K54256913-10.0

Organism: Homo sapiens
Source: Enrichr library LINCS L1000 Chem Pert
Set type: genes differentially expressed after treatment with a drug or compound
Resource: https://clue.io/

Up-regulated or higher (68):
ADD3, AFF1, AKR1C1, AKT3, AMIGO2, AP1M2, APOC4, ARHGAP25, ASGR2, ATP9A, BAD, BCKDK, BCL10, CARMIL1, CBLB, CD163, CD207, CD33, CDC14A, CDK16, CDK6, COA1, COPS7A, DAXX, DDX27,
DDX52, DNAJC6, ERG, FUBP1, GCAT, GNAS, GOLGB1, H2BC8, HADHA, HESX1, HGF, HMBS, HMOX1, HROB, IRS1, JAG1, KLHL26, KPLCE, LAX1, LETM1, MAP4K5, MRPL24, NALF2, NARS1, NUMA1,
OGFOD2, OLFML2B, PNOC, PPFIBP2, PPP1R9A, PPP2R2D, PSME2, PTGDR, RASA1, RETREG2, RPN1, RRAGA, SSBP2, TNPO2, TSPAN6, XK, ZNF821, ZNF862

Down-regulated or lower (61):
POU4F3, HSPA1A, FOXG1, GATA1, ADRA1A, HTR3A, PNLIPRP2, ARID4B, FKBP4, CDK1, ANO10, ERGIC3, IGFALS, CALM1, ITCH, GNPDA1, QTGAL, NR4A1, RAB31, RBKS, BMP1, GPR65, COPS8, CLEC1B, ATXN7L1,
CA12, PIN1, IL16, CSGALNACT2, HSPG2, COX7C, CHD8, DNAI2, FRMPD1, CTAG2, ESR1, CPOX, CRK, NCK2, CD4, CAT, ZXDB, STMN1, KRT14, DDX18, ZWINT, ALDH9A1, MTERF4, MTMR7, CEP97,
IL1B, TSKU, CLOCK, COG7, ALDH3A2, FSD1, HNF4A, FOLH1, WASHC3, RPL39L, ADAM17
